RMC-6236_SW 1088
Homo sapiens, Harmonizome dataset Tahoe Therapeutics Tahoe 100M Perturbation Atlas

RMC-6236 perturbation in SW 1088 cell line (Tahoe Therapeutics)

Set type: drug perturbation
Association: gene-drug perturbation associations by differential expression of gene following drug perturbation
Measurement: gene expression by RNA-seq

Increased expression (100):
- FTH1 (ferritin heavy chain 1)
- ERRFI1 (ERBB receptor feedback inhibitor 1)
- COL6A3 (collagen type VI alpha 3 chain)
- MYH9 (myosin heavy chain 9)
- CD44 (CD44 molecule (IN blood group))
- NAMPT (nicotinamide phosphoribosyltransferase)
- AHNAK (AHNAK nucleoprotein)
- ELL2 (elongation factor for RNA polymerase II 2)
- KCNMA1 (potassium calcium-activated channel subfamily M alpha 1)
- ETS1 (ETS proto-oncogene 1, transcription factor)
- SPTBN1 (spectrin beta, non-erythrocytic 1)
- B2M (beta-2-microglobulin)
- SFTPA2 (surfactant protein A2)
- NRXN3 (neurexin 3)
- ARRDC3 (arrestin domain containing 3)
- SERPINE1 (serpin family E member 1)
- BBS9 (Bardet-Biedl syndrome 9)
- CRIM1 (cysteine rich transmembrane BMP regulator 1)
- PLOD2 (procollagen-lysine,2-oxoglutarate 5-dioxygenase 2)
- ATP2B1 (ATPase plasma membrane Ca2+ transporting 1)
- ZBTB20 (zinc finger and BTB domain containing 20)
- SLC4A7 (solute carrier family 4 member 7)
- EXT1 (exostosin glycosyltransferase 1)
- CANX (calnexin)
- MACF1 (microtubule actin crosslinking factor 1)
- SMYD3 (SET and MYND domain containing 3)
- HIP1 (huntingtin interacting protein 1)
- ATP2B4 (ATPase plasma membrane Ca2+ transporting 4)
- SDC4 (syndecan 4)
- SMAD3 (SMAD family member 3)
- GLS2 (glutaminase 2)
- APP (amyloid beta precursor protein)
- SOD2 (superoxide dismutase 2)
- PPFIBP1 (PPFIB scaffold protein 1)
- NEDD4L (NEDD4 like E3 ubiquitin protein ligase)
- IGFBP7 (insulin like growth factor binding protein 7)
- GOLGB1 (golgin B1)
- RABGEF1 (RAB guanine nucleotide exchange factor 1)
- STC1 (stanniocalcin 1)
- GFPT2 (glutamine--fructose-6-phosphate transaminase 2)
- PLEC (plectin)
- GSE1 (Gse1 coiled-coil protein)
- FLNA (filamin A)
- CYLD (CYLD lysine 63 deubiquitinase)
- SAMD4A (sterile alpha motif domain containing 4A)
- HYCC1 (hyccin PI4KA lipid kinase complex subunit 1)
- EEF2 (eukaryotic translation elongation factor 2)
- MICAL2 (microtubule associated monooxygenase, calponin and LIM domain containing 2)
- SHB (SH2 domain containing adaptor protein B)
- VMP1 (vacuole membrane protein 1)
- EMP1 (epithelial membrane protein 1)
- HIVEP3 (HIVEP zinc finger 3)
- VCL (vinculin)
- MYOF (myoferlin)
- ATP13A3 (ATPase 13A3)
- ITPR1 (inositol 1,4,5-trisphosphate receptor type 1)
- HSPA5 (heat shock protein family A (Hsp70) member 5)
- MBNL2 (muscleblind like splicing regulator 2)
- MSN (moesin)
- PALM2AKAP2 (PALM2 and AKAP2 fusion)
- CD59 (CD59 molecule (CD59 blood group))
- MYLK (myosin light chain kinase)
- CALR (calreticulin)
- CTNNA1 (catenin alpha 1)
- STK17A (serine/threonine kinase 17a)
- TXNIP (thioredoxin interacting protein)
- DYNC1H1 (dynein cytoplasmic 1 heavy chain 1)
- LPP (LIM domain containing preferred translocation partner in lipoma)
- TRA2A (transformer 2 alpha homolog)
- YWHAE (tyrosine 3-monooxygenase/tryptophan 5-monooxygenase activation protein epsilon)
- JAG1 (jagged canonical Notch ligand 1)
- SCFD1 (sec1 family domain containing 1)
- PPP1R15A (protein phosphatase 1 regulatory subunit 15A)
- AHR (aryl hydrocarbon receptor)
- RICTOR (RPTOR independent companion of MTOR complex 2)
- SPAG9 (sperm associated antigen 9)
- AKAP9 (A-kinase anchoring protein 9)
- OSBPL8 (oxysterol binding protein like 8)
- HUWE1 (HECT, UBA and WWE domain containing E3 ubiquitin protein ligase 1)
- KYNU (kynureninase)
- EDIL3 (EGF like and discoidin domains 3)
- THRAP3 (thyroid hormone receptor associated protein 3)
- PRRC2C (proline rich coiled-coil 2C)
- MORF4L2 (mortality factor 4 like 2)
- EGFR (epidermal growth factor receptor)
- PJA2 (praja ring finger ubiquitin ligase 2)
- TTC3 (tetratricopeptide repeat domain 3)
- EEF1A1 (eukaryotic translation elongation factor 1 alpha 1)
- ABLIM3 (actin binding LIM protein family member 3)
- MARCHF6 (membrane associated ring-CH-type finger 6)
- HOOK2 (hook microtubule tethering protein 2)
- CXXC5 (CXXC finger protein 5)
- PDLIM5 (PDZ and LIM domain 5)
- UMAD1 (UBAP1-MVB12-associated (UMA) domain containing 1)
- TNKS (tankyrase)
- GCC2 (GRIP and coiled-coil domain containing 2)
- STK4 (serine/threonine kinase 4)
- CSDE1 (cold shock domain containing E1)
- CTNND1 (catenin delta 1)
- HNRNPA1 (heterogeneous nuclear ribonucleoprotein A1)

Decreased expression (100):
CXCL8, IGFBP3, POTEF, VIM, TGFBI, F3, GAPDH, FN1, TIMP3, TMSB10, HLA-B, COL1A1, TMEM158, IL6, ENO1, ASPH, PKM, SEPTIN7, FTL, COL6A1, GBE1, PTMA, PDIA3, RPS6, TPT1,
COL1A2, ZMYND8, ACTG1, SERPINE2, S100A9, TOP2A, PHLDA1, MMP12, ZNF395, AGAP1, AFF3, CCDC88A, S100A6, CCDC14, P4HB, SCD, NDRG1, PDE4D, TENM3, NUCKS1, COL5A2, HSP90B1, HSP90AA1, RAD51B, FOSL1,
TUBB, DIAPH3, MT2A, UBC, VDAC1, PABPC1, FUS, CDH13, FGFR1, RPS11, TAS2R14, HLA-A, KMT2C, RPL35A, BCAT1, SLC6A8, ANLN, PPIB, PFN1, BBX, HSPB1, RPL9, HNRNPK, RPL19, CENPE,
PLOD1, SPARC, CUX1, CKAP4, PFKFB4, HP1BP3, TUBA1B, ANKRD12, GNAS, PGK1, PTPRG, RPL27A, RPLP1, RPL34, NIPBL, EGR1, MAP3K2, CENPF, RPS13, DTNA, DEK, CCNI, TENT5A, CD99, TAF15
